# BB-56-DB67_1uM

Organism: Homo sapiens
Source: Harmonizome dataset NIBR DRUG-seq U2OS MoA Box Gene Expression Profiles
Set type: drug perturbation
Association: gene-drug perturbation associations by differential expression of gene following drug perturbation
Measurement: gene expression by RNA-seq

Dose=1uM, AG 490, Jak2 Inhibitors;Antiinflammatory Drugs;STAT-3 Inhibitors;Jak3 Inhibitors targeting JAK2, JAK3, STAT3 (Novartis, 5328779)

Increased expression (8):
TMEM258, RPS29, TMSB10, PHPT1, RPL38, RPS13, FAU, NDUFS4

Decreased expression (2):
- RPL11 (ribosomal protein L11)
- ECM1 (extracellular matrix protein 1)

Link: https://pubchem.ncbi.nlm.nih.gov/compound/5328779
